# ERG (DataSet_01_28)

Organism: Homo sapiens
Source: KnockTF
Method: differential expression after knockdown or knockout of a transcription factor or cofactor; direction is not given

Most changed genes, in the source's order (500):
SFT2D1, MGP, SDF2L1, ARHGDIB, SYT4, ATOX1, HPGD, FKBP11, MT2A, SNRPF, RPS21, COX17, MT1X, ATP5ME, NDUFB2, MT1A, NDUFA13, LSM7, POLR2I, NDUFA11, KRTCAP2, SNRPG, ATP5MF, MRPL23, SERF2,
MGST2, NDUFB7, NPM3, RPL29, NDUFS5, NDUFB11, COX6A1, MIF, DPM3, ATP5MC1, CHGA, BOLA3, S100A10, GAL, MRPS24, H4C3, DAD1, GCHFR, CST2, DDT, SEM1, NDUFA12, HMGCS2, SEC61G, PSMB10,
TMA7, ATP5PD, MRPL41, SLC45A3, IGFBP2, NDUFB3, TOMM7, COX5B, RPA3, CST3, COX6B1, DBI, ADGRF5, POLR2F, MRPL14, HBQ1, MGST3, SEC61B, CSTB, MT1E, CNN3, RPL36AL, RPS26, POLE4, NENF,
CENPM, HIGD2A, CKLF, MRPL51, TMEFF2, RBX1, NAA38, RPP21, LITAF, COX7A2, APRT, MRPL33, MRPL36, TK1, NDUFB6, GUCA2A, LY6E, SNAP25, COX4I1, LSM2, NAPB, NDUFB8, KRT10, GSTO1, INA,
APOD, STRA13, RAB25, MAOA, NDUFS7, VGF, COX8A, RPS7, MYL6, SEZ6, CNTNAP2, SCGN, NEFH, SNAP91, S100A11, PSMB3, CALR, H2AC20, RPS28, NEDD8, PRPF19, ATP5PF, TBCA, CYP2J2, GTF2H5,
SF3B5, SPCS1, MRPL21, IRS2, PCBD1, FOXA1, MRPL20, FOLH1, FAU, SCG3, ATP6V1F, VKORC1, BOLA2, MT1F, CALM1, AP2S1, ELOB, MRPL54, PTMS, TIMM10, PRKCA, NDUFC1, EBP, COX7C, ID3,
CA4, DYNLL1, MRPS17, PRDX1, TXN, NME3, TMSB10, SLC22A3, MCOLN2, HINT1, ECI1, COXFA4, UBE2T, GLUD1, TYMS, LCP1, CA12, CSNK2B, NAXE, PHPT1, AP1S2, EMC4, NBPF10, ZNF91, RPL35A,
RPS15, AASDHPPT, TLCD1, TMEM121B, TSPO, RPS13, SPC24, PXMP2, NET1, ZNHIT1, RHOBTB3, ERP29, BANF1, TMBIM4, RPL27, SNHG5, TRAPPC5, HSPE1, NDUFB10, MPC2, UBL3, YPEL5, SESN3, MRPL22, LGALS3BP,
CLDN7, PPP1CB, ST13, UQCRH, COX6C, WASL, SRRM2, CCND1, NDUFS8, GSTK1, ELOC, MRPL17, PSMB6, DNAH5, SSBP1, TMEM126A, DCXR, RAC3, RPL36, SLC35B1, RXRA, LRRTM4, PRDX4, FZD4, FKBP2,
AURKAIP1, SMS, ATP5PO, P3H2, RAN, PLA2G2A, SMAD4, ADM, RPL6, MRPL40, HINT2, NDUFAB1, DUSP3, GDAP1, STXBP5, EEF2, PHF5A, SELENOK, MRPL12, EMC6, CPE, MRPL24, H2BC12, F12, ZC3H14,
SNRPB2, COX5A, MRPS21, RPS20, OGDHL, KCNK3, E2F2, PSME2, ZDHHC12, ZNF350, ACLY, BRI3, CNFN, NAALAD2, RPL26L1, NDUFA7, HGD, CLIC1, MRPS15, NKX3-1, NDUFB5, PSMB2, ARID5B, ITGAE, POP5,
FEN1, GNG5, FBL, BLOC1S1, MRPL32, PPP1R14B, DRAP1, ATP1B3, MCM4, SNRPC, PPM1E, RPS19BP1, DHDH, METTL5, EDF1, EIF4B, EEF1B2, CNIH4, C2CD5, CCNG2, HES4, PFDN5, HSPA5, ATP6V0E1, H2AC18,
PLA2G7, RHOQ, HLA-DMB, SH3BGRL3, DNAJB11, PRELID1, MRPL53, MSRB2, ALDH1A3, FRAS1, COMMD4, ATP6V1B2, RPL22, MRPS6, GTF2A2, TMEM60, ATP5F1D, TFF3, IL10RB, ZNF511, SOD1, CLIP1, ATP1B2, RABAC1, SLC5A6,
TOP2A, MTHFS, ABHD14A, RPS15A, VPS26A, OCRL, PAPOLA, SLC25A36, CBR4, UBL5, RPL34, DPY19L2, ACBD3, OCIAD2, CARHSP1, TRIB1, MRPL34, DYNLL2, POLR3K, SRP19, UBE2Q2, ELOVL4, SIRT1, RPL30, MRPS11,
ATXN2, ZNF503, RPL39, NDUFA8, BUD23, FOXRED2, NDUFS3, CIAO2B, FIS1, PAFAH1B3, PRUNE2, SLC17A4, COBLL1, SLC39A6, CBR3, NME1, RFC4, GOLGA8B, COA3, GHITM, GPAA1, RPL24, TSPAN5, POLR2H, TOMM70,
RDM1, ASF1A, SNU13, H2AZ1, IDH1, NME4, STEAP2, PDIA4, RCOR3, IMPA2, MCM5, ITPR1, ZNF593, SLC35B2, NDUFA9, KCTD3, EHF, GABRB3, MRPS28, BTBD1, TACSTD2, EXOSC5, APP, ZNF627, EXOSC4,
SERP1, PSMB5, LEF1, GOLPH3, PABPN1, CTNNA1, MMD, PRAC1, EXOSC1, IFITM3, GLA, RPS14, TMEM134, NT5DC2, DDX5, SMARCE1, GUSB, TMED9, PRDX5, BBX, EMD, FKBP5, ICAM3, PJA2, AURKB,
NSMCE1, COPB2, GFPT1, ZNF614, UNC5A, CD320, TMEM51, ARG2, SCAND1, ANKRD37, TXNIP, RANBP1, VPS37C, COMMD7, CUTA, COMMD1, RB1CC1, MRPS22, GEMIN6, CXCL16, WDR24, SCG2, OGA, CCNI, MAT2A,
IGBP1, FHOD3, MESP1, LSM1, RNASEH2A, TSC22D1, TMEM109, EPN1, AR, GPSM2, TMEM14C, CAB39, SNORD48, ARCN1, ENDOG, CMTM7, NIT2, ELOVL2, PPP2CA, RPL8, EBNA1BP2, SOCS2, DAAM1, KLK3, H1-10,
PRPF3, HBP1, RAB5A, SERTAD2, DPM2, CIPC, KIF5B, CEBPG, EMG1, SNRK, CDK2AP2, GNAQ, PTPRK, RPL26, RIMS2, ABCC4, RPL28, RPL23, FAM76B, EIF5A, IRF2BP2, COLGALT1, ALG5, VBP1, CADPS
